Gene list: sulfametoxydiazine-3453
Species: Homo sapiens
Database: Harmonizome dataset CMAP Signatures of Differentially Expressed Genes for Small Molecules
Set type: small molecule perturbation
Association: gene-small molecule associations by differential expression of gene following small molecule perturbation
Measurement: gene expression by microarray

Increased expression (98):
ZNF574, RHEB, SYNGR1, NCOA2, ZFP36L2, SLC24A3, TUBA3C, ZHX3, CLN8, RPL23AP32, RABEP2, MED18, RP2, MARCKS, BCL2L10, DOC2A, ZNF43, PKNOX1, HFE, CTSZ, KCNA3, SRD5A3, ELOVL2, AMPD3, TSC22D2,
LDHC, IFNAR1, TOP3A, MBOAT7, CD248, ZNF3, F2R, SH3BP2, RASAL2, RND1, ANP32A-IT1, CCHCR1, ASB1, DLG5, DCAKD, REEP1, CFAP69, SLC1A4, FLJ11710, ZNF350, RARA, HOXA9, CHST8, PVR, CDC14A,
ZNF428, WDR62, HSPG2, VPS13A, IL11, USB1, FPGS, TMT1A, GM2A, CIDEC, ZNF652, PPIA, MSI1, COA1, PDAP1, KLHL25, TUBBP5, COL1A1, PLLP, ITGB5, CTNS, ST3GAL2, B3GNT3, KRABD4, MFGE8,
CYP3A4, ARAP1, RB1, KCNAB2, APOM, PODNL1, PTPN14, PCDHB6, ABHD6, CFLAR, RANBP1, IL1A, RIN1, PSMB2, GPR137, COL21A1, PARG, ENTPD4, NFAT5, GRM1, CNTNAP2, GPR153, WSB1

Decreased expression (97):
ABCA12, ACTL8, ADM, ANXA1, APBB3, ARHGAP45, ATAD5, ATG9A, BAG4, BCL11B, BCL2L2, C5AR2, CAPG, CASP3, CASZ1, CCDC85C, CCZ1B, CEP97, CHST7, CIRSR, CLN6, CLSPN, COL9A2, CORT, CRYBB2P1,
DDIT3, DNAJC22, EEF2KMT, EGLN3, EML4, ENTPD7, EPB41L5, EPPK1, ETS2, F3, FBXL6, FBXO22, FER, FOCAD, FRAT1, GABPA, GNB1L, GPR143, H2BC11, HOXC11, IFT81, IPO8, ISG20, KBTBD4, KCNN4,
KDM5C, LHPP, LOC730101, LRIG1, LYPD3, LZTS3, MARF1, MON1B, NECAB3, NR1H3, NUP62CL, OR7E156P, OXTR, PDK1, PGS1, PIGA, PLA2G3, RGS19, RPAP2, RPL13P5, SCML2, SEMA4A, SERPINF1, SKA1, SLC26A2,
SLC2A10, SLC35C1, SOX12, SPATA2L, ST3GAL5, TARP, TET3, TINF2, TM7SF3, TMEM115, TNKS2, TRMT2A, TSPYL2, TUBG2, TUT1, UBQLN4, WDR33, XAB2, ZFHX3, ZNF480, ZNF573, ZNF747
